Organism: Homo sapiens
Source: Harmonizome dataset Carcinogenome Chemical Perturbation Carcinogenicity Signatures
Set type: small molecule perturbation
Association: gene-small molecule perturbation associations by differential expression of gene following small molecule perturbation
Measurement: gene expression by L1000 assay

Increased expression (16):
- CNPY3 (canopy FGF signaling regulator 3)
- SNAP25 (synaptosome associated protein 25)
- CCL2 (C-C motif chemokine ligand 2)
- SKIC2 (SKI2 subunit of superkiller complex)
- ERO1A (endoplasmic reticulum oxidoreductase 1 alpha)
- NSG2 (neuronal vesicle trafficking associated 2)
- RPP38 (ribonuclease P/MRP subunit p38)
- STMN2 (stathmin 2)
- SRC (SRC proto-oncogene, non-receptor tyrosine kinase)
- SHC1 (SHC adaptor protein 1)
- DGKD (diacylglycerol kinase delta)
- S100A4 (S100 calcium binding protein A4)
- LSR (lipolysis stimulated lipoprotein receptor)
- SLC35F2 (solute carrier family 35 member F2)
- PRR7 (proline rich 7, synaptic)
- LAMB1 (laminin subunit beta 1)

Decreased expression (45):
- MSMO1 (methylsterol monooxygenase 1)
- COG7 (component of oligomeric golgi complex 7)
- BASP1 (brain abundant membrane attached signal protein 1)
- COG2 (component of oligomeric golgi complex 2)
- SGK1 (serum/glucocorticoid regulated kinase 1)
- ZNF274 (zinc finger protein 274)
- COPS7A (COP9 signalosome subunit 7A)
- BBOX1 (gamma-butyrobetaine hydroxylase 1)
- AKR7A2 (aldo-keto reductase family 7 member A2)
- KDM3A (lysine demethylase 3A)
- RNF167 (ring finger protein 167)
- TCTA (T cell leukemia translocation altered)
- YME1L1 (YME1 like 1 ATPase)
- ZSCAN18 (zinc finger and SCAN domain containing 18)
- STXBP2 (syntaxin binding protein 2)
- PFN1 (profilin 1)
- GABARAP (GABA type A receptor-associated protein)
- PRKCQ (protein kinase C theta)
- SLC17A3 (solute carrier family 17 member 3)
- ID4 (inhibitor of DNA binding 4)
- CORO1A (coronin 1A)
- SLC47A1 (solute carrier family 47 member 1)
- TOX (thymocyte selection associated high mobility group box)
- TLR4 (toll like receptor 4)
- FPR2 (formyl peptide receptor 2)
- PTPRK (protein tyrosine phosphatase receptor type K)
- SYNGR3 (synaptogyrin 3)
- CTSD (cathepsin D)
- MICU1 (mitochondrial calcium uptake 1)
- KLK11 (kallikrein related peptidase 11)
- GJA1 (gap junction protein alpha 1)
- PPP1R11 (protein phosphatase 1 regulatory inhibitor subunit 11)
- SOAT2 (sterol O-acyltransferase 2)
- LSP1 (lymphocyte specific protein 1)
- ADAT1 (adenosine deaminase tRNA specific 1)
- KIFBP (kinesin family binding protein)
- TBX2 (T-box transcription factor 2)
- KRT6B (keratin 6B)
- GMPPB (GDP-mannose pyrophosphorylase B)
- PTTG1IP (PTTG1 interacting protein)
- KRT15 (keratin 15)
- FZD7 (frizzled class receptor 7)
- TCEAL4 (transcription elongation factor A like 4)
- NEDD9 (neural precursor cell expressed, developmentally down-regulated 9)
- MSN (moesin)

Set: CRCGN015_MCF10A.WT.HP_24H:P01
acedapsone 98.29 um perturbation at 24 h in MCF10A.WT.HP (Carcinogenome)
